Gene list: CRCGN015_MCF10A_48H:C09
Species: Homo sapiens
Database: Harmonizome dataset Carcinogenome Chemical Perturbation Carcinogenicity Signatures
Description: 15-delta-prostaglandin-j2 0.22 um perturbation at 48 h in MCF10A (Carcinogenome)
Set type: small molecule perturbation
Association: gene-small molecule perturbation associations by differential expression of gene following small molecule perturbation
Measurement: gene expression by L1000 assay

Increased expression (6):
- ABCC5 (ATP binding cassette subfamily C member 5)
- TIMM17B (translocase of inner mitochondrial membrane 17B)
- TRIM13 (tripartite motif containing 13)
- POLG2 (DNA polymerase gamma 2, accessory subunit)
- TEX2 (testis expressed 2)
- MAGED1 (MAGE family member D1)

Decreased expression (12):
NPDC1, COG2, S100A8, SRR, MT2A, TNFRSF21, MAFF, RND3, GLOD4, ZFTA, PHKG1, CTNND1
